# Ruboxistaurin

Organism: Homo sapiens
Source: Enrichr library Proteomics Drug Atlas 2023
Set type: proteins whose abundance changes after treatment with a compound
Resource: https://www.nature.com/articles/s41587-022-01539-0

Up-regulated or higher (150):
ABCC9, ABHD2, ADIPOR1, ADPRH, ALDH3B1, AMOTL2, ANXA3, APLP2, APOB, APOE, APP, ASIC1, ATF3, ATF6B, B2M, BDNF, BMP4, BMPR1A, BRD9, C4BPA, CAV2, CCDC66, CCND1, CD63, CDKN1A,
CFAP57, CFL1, CLK1, COL14A1, CPA4, CREBZF, CRIP1, CYBA, CYBRD1, CYP1A1, DHCR7, DNAJA1, EIF4EBP1, ENO1, EZR, F13A1, F5, FCHO1, FDFT1, FGFR4, FN1, FTH1, FTL, GALNT4, GAPDH,
GINM1, GJC1, HGFAC, HLA-B, HMGCR, HMGCS1, HRH1, HSD17B7, HSPA6, IDI1, IFITM3, IFNGR1, IL6ST, ITGB8, ITM2B, ITM2C, JAGN1, JPT1, JUN, L1CAM, LAPTM4A, LPIN1, LRP12, LRRIQ1, LSS,
LTBR, MAP1LC3B2, MDH2, MFGE8, MIEF2, MSMO1, MVK, MYL12B, NBR1, NCOA4, NDFIP1, NDFIP2, ODC1, OPTN, PAH, PDCD4, PFN2, PIK3C2B, PLD3, PLEKHB2, PLEKHG5, PSAP, PTPRD, RGN, RHOB,
RNF13, RNF149, RNF167, RPL10L, RPL31, RPL36AL, RPS23, S100A5, SAXO6, SCD, SDCBP, SEMA3C, SEPTIN4, SERINC3, SERPINE1, SET, SH3BP5, SLC16A6, SLC2A3, SLC38A2, SLC39A4, SNAPC2, SPINT2, SQLE, SYBU,
SYDE1, TAGLN, TAX1BP1, TM7SF3, TMEM14C, TMEM185B, TMEM248, TMEM59, TNFRSF10B, TNFRSF10D, TNFRSF21, TP53, TRIB1, TSPAN3, TTLL4, TTN, TTYH2, TTYH3, UBC, UBL7, UGCG, ZBED2, ZDHHC8, ZNF543, ZNF652

Down-regulated or lower (146):
ADAM19 ANKIB1 ANKRD10 ANKRD13D ANLN ARG2 ARHGAP11A ARHGAP19 ARHGEF35 ARID5B ASPM ATAD2 AURKB AZGP1 BAIAP2 BUB1 BUB1B CASTOR2 CCDC138 CCNA1 CCNA2 CCNB1 CCNB2 CDC6 CDCA2
CDCA8 CEBPB CENPE CENPF CHAC1 CKAP2 CLSPN CNNM1 CNTLN CPVL CTSC CTSH CTSZ DEPDC1 DGKD DHRS3 DIAPH3 DLGAP5 DNASE2 DONSON ECT2 EPHX4 ESCO2 EXO1 FAM107B
FBXO31 FMNL1 FOXM1 FUCA1 G2E3 GGH GLA GLB1 GLI4 GPSM2 GPT2 GTSE1 HJURP HKDC1 HMMR HPSE INCENP IQCE KIF11 KIF18B KIF20B KIF22 KIF2C KIFC1 KLF4
KMT5A KNL1 KRT222 LGALS1 LPIN2 LYST MAN2B1 MKLN1 MTF1 NABP1 NAGA NAGLU NAGS NDC80 NET1 NFKBIA NOS1AP NRIP1 NRP1 NUF2 NUSAP1 OPA3 PBK PDP2 PIMREG
PIP4P2 PLAU PLAUR PLK1 PPT1 PRCP PRKCD PRKCQ PRR11 PSAT1 PSD3 PTTG1 RBBP8 RIPK4 RRM2 SACK1D SAPCD2 SASS6 SCPEP1 SGO1 SGO2 SHCBP1 SLC1A3 SORL1 SORT1
SPAG5 TACSTD2 TBC1D16 TET2 TIAM1 TK1 TMEM120A TOP2A TOPBP1 TOX2 TPX2 TRIB3 TSEN15 TTK TUBE1 UBE2S UBXN2B USP37 ZDHHC21 ZFAND5 ZUP1
